Gene list: BA-87-NF64_0.1uM
Species: Homo sapiens
Database: Harmonizome dataset NIBR DRUG-seq U2OS MoA Box Gene Expression Profiles
Description: Dose=0.1uM, Naftopidil, alpha1D-Adrenoceptor Antagonists targeting ADRA1D (Novartis, 4418)
Link: https://pubchem.ncbi.nlm.nih.gov/compound/4418
Set type: drug perturbation
Association: gene-drug perturbation associations by differential expression of gene following drug perturbation
Measurement: gene expression by RNA-seq

Increased expression (5):
- RPL32 (ribosomal protein L32)
- SRP14 (signal recognition particle 14)
- CKLF (chemokine like factor)
- RTRAF (RNA transcription, translation and transport factor)
- RPL31 (ribosomal protein L31)
